Organism: Homo sapiens
Source: Harmonizome dataset LINCS L1000 CMAP Signatures of Differentially Expressed Genes for Small Molecules
Set type: small molecule perturbation
Association: gene-small molecule associations by differential expression of gene following small molecule perturbation
Measurement: gene expression by L1000 assay

Increased expression (67):
- 1060P11.3
- ABAT (4-aminobutyrate aminotransferase)
- ARHGEF2 (Rho/Rac guanine nucleotide exchange factor 2)
- ATF3 (activating transcription factor 3)
- ATP6V1D (ATPase H+ transporting V1 subunit D)
- BTG3 (BTG anti-proliferation factor 3)
- CCNL1 (cyclin L1)
- CD69 (CD69 molecule)
- CDKN1A (cyclin dependent kinase inhibitor 1A)
- CDKN2AIP (CDKN2A interacting protein)
- CEBPZ (CCAAT enhancer binding protein zeta)
- CHIC2 (cysteine rich hydrophobic domain 2)
- CSRP1 (cysteine and glycine rich protein 1)
- CXCL2 (C-X-C motif chemokine ligand 2)
- CXCL3 (C-X-C motif chemokine ligand 3)
- CXCL8 (C-X-C motif chemokine ligand 8)
- CYP4B1 (cytochrome P450 family 4 subfamily B member 1)
- DHRS2 (dehydrogenase/reductase 2)
- DIO1 (iodothyronine deiodinase 1)
- DLC1 (DLC1 Rho GTPase activating protein)
- FOSB (FosB proto-oncogene, AP-1 transcription factor subunit)
- GADD45A (growth arrest and DNA damage inducible alpha)
- GADD45B (growth arrest and DNA damage inducible beta)
- GREM1 (gremlin 1, DAN family BMP antagonist)
- H1-2 (H1.2 linker histone, cluster member)
- H2AC6 (H2A clustered histone 6)
- H2BC12 (H2B clustered histone 12)
- H2BC12L (H2B clustered histone 12 like)
- H2BC21 (H2B clustered histone 21)
- H2BC5 (H2B clustered histone 5)
- H2BC8 (H2B clustered histone 8)
- HMGCS1 (3-hydroxy-3-methylglutaryl-CoA synthase 1)
- IGFBP3 (insulin like growth factor binding protein 3)
- IGL (immunoglobulin lambda locus)
- IRF9 (interferon regulatory factor 9)
- JUN (Jun proto-oncogene, AP-1 transcription factor subunit)
- JUNB (JunB proto-oncogene, AP-1 transcription factor subunit)
- KLF6 (KLF transcription factor 6)
- MAFF (MAF bZIP transcription factor F)
- MAP1LC3B (microtubule associated protein 1 light chain 3 beta)
- MICAL2 (microtubule associated monooxygenase, calponin and LIM domain containing 2)
- MT1M (metallothionein 1M)
- NUP58 (nucleoporin 58)
- NUPR1 (nuclear protein 1, transcriptional regulator)
- PCK2 (phosphoenolpyruvate carboxykinase 2, mitochondrial)
- PMAIP1 (phorbol-12-myristate-13-acetate-induced protein 1)
- PPP1R15A (protein phosphatase 1 regulatory subunit 15A)
- PRAF2 (PRA1 domain family member 2)
- PTGS2 (prostaglandin-endoperoxide synthase 2)
- RAB11FIP1 (RAB11 family interacting protein 1)
- RCAN1 (regulator of calcineurin 1)
- RGCC (regulator of cell cycle)
- RHOB (ras homolog family member B)
- RNASE1 (ribonuclease A family member 1, pancreatic)
- SCG5 (secretogranin V)
- SNAI2 (snail family transcriptional repressor 2)
- SQSTM1 (sequestosome 1)
- SRGN (serglycin)
- STC2 (stanniocalcin 2)
- TENT5C (terminal nucleotidyltransferase 5C)
- TNFAIP3 (TNF alpha induced protein 3)
- TOMM34 (translocase of outer mitochondrial membrane 34)
- UTP14A (UTP14A small subunit processome component)
- VTCN1 (V-set domain containing T cell activation inhibitor 1)
- WIF1 (Wnt inhibitory factor 1)
- XBP1 (X-box binding protein 1)
- YRDC (yrdC N6-threonylcarbamoyltransferase domain containing)

Decreased expression (39):
- SCD (stearoyl-CoA desaturase)
- NUSAP1 (nucleolar and spindle associated protein 1)
- SYT1 (synaptotagmin 1)
- PCLAF (PCNA clamp associated factor)
- NTS (neurotensin)
- ALDH1A1 (aldehyde dehydrogenase 1 family member A1)
- FAM3C (FAM3 metabolism regulating signaling molecule C)
- CRYBG1 (crystallin beta-gamma domain containing 1)
- PTGS1 (prostaglandin-endoperoxide synthase 1)
- HMGA2 (high mobility group AT-hook 2)
- SVIL (supervillin)
- PERP (p53 apoptosis effector related to PMP22)
- LOXL1 (lysyl oxidase like 1)
- HOXA10 (homeobox A10)
- TMPO (thymopoietin)
- PALMD (palmdelphin)
- CYFIP1 (cytoplasmic FMR1 interacting protein 1)
- TES (testin LIM domain protein)
- CAV2 (caveolin 2)
- PODXL (podocalyxin like)
- WFDC2 (WAP four-disulfide core domain 2)
- MET (MET proto-oncogene, receptor tyrosine kinase)
- TNFSF10 (TNF superfamily member 10)
- LIPA (lipase A, lysosomal acid type)
- NREP (neuronal regeneration related protein)
- RRM2 (ribonucleotide reductase regulatory subunit M2)
- MDFIC (MyoD family inhibitor domain containing)
- TOP2A (DNA topoisomerase II alpha)
- SLC3A1 (solute carrier family 3 member 1)
- HPGD (15-hydroxyprostaglandin dehydrogenase)
- NOTCH2 (notch receptor 2)
- SCP2 (sterol carrier protein 2)
- TNC (tenascin C)
- LMNB1 (lamin B1)
- TCF7L2 (transcription factor 7 like 2)
- DPYSL2 (dihydropyrimidinase like 2)
- CYP1B1 (cytochrome P450 family 1 subfamily B member 1)
- DST (dystonin)
- DLGAP5 (DLG associated protein 5)

Set: BRD-K53932786_2-Dichloromethyl-4-ethylsulfanyl-6-phenyl-[1,3,5]triazine MLS-0208612.0001_PC3_24.0_h_10.0_um
